# CPC020 PC3 24H-ofloxacin-10.0

Organism: Homo sapiens
Source: Enrichr library LINCS L1000 Chem Pert
Set type: genes differentially expressed after treatment with a drug or compound
Resource: https://clue.io/

Up-regulated or higher (9):
- ACO2 (aconitase 2)
- ACTL8 (actin like 8)
- ATP2B4 (ATPase plasma membrane Ca2+ transporting 4)
- CEP104 (centrosomal protein 104)
- DCTN5 (dynactin subunit 5)
- DNAJC9 (DnaJ heat shock protein family (Hsp40) member C9)
- GOLPH3 (golgi phosphoprotein 3)
- NOL7 (nucleolar protein 7)
- ZNF91 (zinc finger protein 91)

Down-regulated or lower (31):
KCND3, COPS8, USP15, ETS1, COPS7B, ATP1B1, CYP4A11, ANKRD12, KCNK5, ALDH7A1, ENPP1, H2BC8, CDC14B, PHKA1, KLHL20, ABR, MAGOHB, ZNHIT3, FBXO9, NSUN6, ZNF787, HMOX1, EDEM1, NR4A3, PCNA,
BTF3P11, APMAP, TSKU, ZNF451, PTMA, EYA2
